# Methyldopa-325 mg/kg in Water-Rat-Liver-5d

Organism: Rattus norvegicus
Source: Enrichr library DrugMatrix
Set type: genes differentially expressed in rat or human cells and tissues after a compound
Resource: https://ntp.niehs.nih.gov/drugmatrix/

Up-regulated or higher (287):
Abhd14b, Acox1, Acsl1, Acss2, Acta2, Adh1c, Adhfe1, Adora3, Ak2, Akap17a, Akr1c14, Akr1d1, Alad, Alas2, Alb, Aldh3a2, Aldh6a1, Apcs, Apoa5, Apoc1, Arf4, Tat, Atp5mc3, Avpr1a, Banf1,
Bcap31, Btbd2, Btg2, Bzw1, C1qa, C1qb, C1qbp, C1qc, C2, C3, C4bpa, C4bpb, Calm3, Canx, Ccdc47, Ccl6, Cd14, Cd53, Cd74, Cebpa, Cept1, Ces1e, CES5, Cfi, Cfl1,
Chka, Chst10, Ciapin1, Cisd1, Clcn1, Clec4f, Clp1, Clpx, Clta, Clu, Cnn3, Copz1, Cp, Cpb2, Cpn1, Creg1, Crot, Ctdsp1, Cth, Ctsc, Ctsh, Ctss, Cxcl12, Cxxc5, Cyb5a,
Cyp1a2, Cyp2c22, Cyp2c6, Cyp2e1, Cyp3a23-3a1, Dapk1, Dcxr, Ddhd1, Ddx27, Ddx6, Dgat2, Dhtkd1, Diaph1, Dpyd, Dram2, Dusp2, Dusp7, Dynll1, Ebp, Eci3, Eef1g, Ehhadh, Ephx1, Ephx2, Esd,
Fah, Fam32a, Fasn, Fbxo7, Fbxw5, Fech, Fgf2, Fkbp1a, Fmo5, Ftcd, Furin, G0s2, G6pc1, Gabarap, Gck, Gclc, Gjb1, Glod5, Gne, Grn, Gsap, Gsta2, Gstm1, Gsta3, Gstt3, Gusb,
Havcr1, Helz2, Hibadh, Hmga2, Hmgcs1, Hnrnpk, Hnrnpm, Hp, Hpn, Hrg, Hsbp1, Hsd17b12, Hsd17b6, Hspa5, Icam1, Id2, Inhbe, Insig2, Irf1, Irf7, Irf9, Itih4, Jun, Kank1, Kcna2,
Pnp, Lcat, Lgals3bp, LOC100910973, LOC120101643, LOC120102456, LOC366772, Lsr, Lypla2, Mag, Mal2, Maob, Mgat3, Mif, Mmp2, Mrfap1, Mrps5, Msmo1, Mxd4, Myh9, Napa, Ndel1, Ndufa3, Nedd4, Nfe2l2,
Nfib, Ninj1, Nlgn2, Nop9, Nptxr, Nqo1, Nr1h4, Nsdhl, Oas1k, Os9, Osgin1, P4hb, Pabir1, Pcbp1, Pcca, Pdia3, Pdlim1, Pecr, Perp, Pgam1, Pgap6, Pgk1, Pgrmc2, Phb2, Phlda3,
Pigr, Pkig, Plaat3, Plg, Plpp3, Pnrc1, Pon1, Pon2, Popdc2, Ppa1, Ppp1r3c, Ppp2r1b, Prdx2, Prlr, Prodh2, Prph, Psmd11, Psmd2, Psme2, Rab38, Rad23b, Ranbp1, Rbm8a, Rcbtb2, Reep6,
Rnase4, Rps8, Rrp7a, RT1-Da, Sc5d, Scn4a, Sdhd, Sec11a, Selenop, Serpina11, Serpina3c, Serpind1, Serping1, Sert1, Sigmar1, Slc10a1, Slc16a1, Slc25a10, Slc25a25, Slc27a2, Slc34a2, Slc38a3, Slco2b1, Smpd1, Smtn,
Snw1, Snx3, Spcs3, Sptbn1, Srd5a1, Stac3, Sult2a1, Sumo3, Swi5, Syvn1, Tacr1, Tagln2, Tcp1, Tent2, Tgm2, Thada, Tm4sf4, Tmed10, Tmed2, Tmed9, Tpm4, Tpt1, Tram1, Tsc22d1, Tsku,
Tst, Txnip, Ubqln1, UGT1A6, Upb1, Uso1, Usp18, Ybx3, Zfhx4, Zfp36, Zfp36l1

Down-regulated or lower (313):
Apoe H1f0 Rab11a Fetub Kcnt1 Uxt Sub1 Mtch2 Samm50 Abcc6 Erlin1 Tmem223 Cycs Grpel1 Lrp1 Rpl35a Pold4 Mrpl18 Nedd8 Mdh2 Urah Pxmp4 Dusp11 Serpina10 Lamtor4
Tmem126a Acadvl Stard10 Apoa1 Ndufs2 Sars1 Wfdc2 Mrpl28 Naxe Rpl10a Hsd17b2 Nae1 Sec11c Timm13 Adi1 Trir Bri3 Sdhb Mrps35 Lamp1 Lamtor2 Ttc23 Usp14 Azgp1 Ldhal1
Mcee Mgmt Rarres2 Slc66a2 Sod1 Map2k5 LOC679725 Txndc15 Psma5 Cyp7a1 Vps29 Mgst1 Ttn Cdc50a Ndufa5 Asic3 F5 Stmn1 Ccdc167 Calm2 Sult1e1 Spp2 Crym C18h18orf32 Nr1h3
Tmem256 Klkb1 Tmem14c Abcb11 Cox7b Rps6 Cstb Mrps33 Snrnp25 Scamp4 Comt Eif2s1 Polg2 Ahcy Glul F10 Isca2 Gpha2 Akr1a1 Tln2 As3mt RGD1561181 Tor1aip1 Acadl Atp6ap2
Acadm Uba2 Scp2 RGD1309362 Fkbp11 Daam1 Ctsf Dnajc3 C1h11orf58 Cd302 Luc7l2 Psmb3 Slc37a4 Zfp260 Psma6 Tarbp2 Nme2 Cd63 Prkd3 Steap3 Rpl23 Ldha Khk Rpsa Cyp2a2
Ndufb8 Ddc Psme4 Dnajc15 Hspe1 Cpq Lage3 Kmt2b Asgr2 Vtn Ndufv2 Prdx4 Inpp5b Cbr4 Mrpl32 Pc Uox Gpat4 Uqcrc2 Atp5mf Fads1 Uqcc2 Mat2b Pfdn5 Naxd
Serf2 Ugt2b15 Selenow Tubb5 Kynu Cdh1 Tmem50a Gemin6 Rpl10 Hacl1 Zfand6 Slc22a18 Katnbl1 Mrpl16 Acaa2 Nedd4l Fbxo9 Csde1 Acat1 Psmc2 Anapc2 Klf9 Proc Cdo1 Agxt2
Rdh16 Tmed7 Itih3 Sar1b Gc Rps17 Rbis Rps19 Rps15 Acox2 HSD3B Secisbp2l Rexo2 Rbbp7 Bsg Depp1 Hrk Rpl39 Psmb7 Fbp1 Cox7a2l Irak1 Araf Cavin3 Yipf1
Serpina3m Dpys Ran Cisd3 Sephs2 Tbca Baat Mpc1 Pigu Use1 Asgr1 Atp5mc1 Fmo1 Pts Selenof Lias Cyp2c11 RGD1563521 Dstn Pemt Ethe1 Prdx1 Pccb Anapc11 Lman1
Psma4 Echdc2 Minpp1 Farsb Macrod1 Mat1a Rps20 Ttc1 Rpl12 Nit2 Psme1 Emc3 Ube2b Babam2 Fahd2a Il6st Mrpl43 Slc7a9 Rab29 Psma2 Alcam C5h1orf210 Serpina3n Sds Atp5f1c
Smad5 Msrb1 Papss2 Ndufb11 Rps10 Litaf Rida Nek7 Yipf5 Mtarc2 Csad Rps11 Bckdhb Cnot8 Cyp3a18 Adra2b Tubb4b Arap1 Mrpl9 Rai14 Ibsp Cela1 Eif5 Psmb4 Cpt1a
Cyp3a9 Uqcrh Rab5if Mrps14 Mrps23 RGD1565157 Copb1 Ebpl Gnmt Pbld1 Rpl32 Mbl1 Shmt2 Cdh17 Cyp51 Gch1 Cmbl Enpp2 Gamt Pfkfb1 Immt Churc1 Pdia5 Ca3 Hadh
Hao2 Lipc Nipsnap1 Bola1 Mrps11 Gbe1 Ndufb7 Pah Lmbrd1 Dmac1 Pdk1 Haao Pyroxd2
